# Sickle Endonucleases Donor Templates GSE131387 6

Organism: Homo sapiens
Source: Enrichr library RNAseq Automatic GEO Signatures Human
Set type: genes differentially expressed between conditions of a GEO RNA-seq study

Up-regulated or higher (250):
THEMIS2, RSAD2, TNFSF13B, HLA-C, ADCY7, IFI44L, EMP3, DDX60, UBE2L6, DRAP1, SCARB2, SLC43A3, PARP9, SP100, ATP2C1, OAS1, SERPING1, ILRUN, TNFRSF10B, SAT1, MYD88, HERC6, APOL3, PLSCR1, TMEM123,
PML, RTP4, BMP2K, C6orf62, PSME2, DAPP1, RELB, TRIM25, SP110, NMI, SMG7, ISG20, PALM2AKAP2, PLEC, TREX1, NFKB2, NFE2L3, USP18, DENND5A, TRIM38, NAMPT, LCP2, CYP1B1, NAPA, DHX58,
CHST11, HLA-E, IFIT2, RUBCN, PPM1K, LAG3, PSMB9, TESPA1, ADAM8, LPXN, MDM2, XRN1, GRINA, STAP1, PMAIP1, GMPR, MLKL, TRIM21, ZCCHC2, CHD6, HERC5, SHISA5, SAMD9L, TNFAIP3, BIRC3,
MOV10, APOC1, ST3GAL2, MX1, PARP10, APOL1, SAMHD1, GBP5, PDE7A, IFI6, TNIP1, IFI44, RBCK1, CSF2RB, STAT2, FLNA, IFIT5, TAP1, SMAD3, NLRC5, STAT1, CHST12, CD38, DDX60L, HLA-DRB1,
TNFSF10, UNC93B1, MT2A, SIGLEC1, GFI1B, TFRC, SQOR, LGALS1, NMT1, RIGI, GCSAML, HMGCS1, GBP1, IFITM3, CNP, NCOA3, AC009950.1, C3, PARP12, SAMD9, SLC2A3, CHMP5, IRF9, HELZ2, SMCHD1,
MVP, B2M, CRHBP, HEMGN, EIF2AK2, WARS1, GDF11, SEMA7A, LAP3, TRIM22, SPTLC2, PLIN2, TPSAB1, TYMP, CCL5, APOL6, TRIM69, NUB1, APOE, EPSTI1, OPTN, FBXO6, MDK, APOL2, SLC7A5,
CIMAP1B, CALR, TRIM5, CDK18, BMF, IFIT1, CMTR1, SNX20, CD2AP, CD82, IFI27, RASGRP3, BBX, TRIM14, EGR1, IRF1, GTPBP1, TDRD7, LGALS3BP, OGFR, SHFL, IFIH1, PHF11, ELF1, UBC,
MX2, LGALS9, NFKBIA, PNPT1, OAS2, PARP14, AGRN, PPP1R15A, TAPBP, ADAR, HLA-B, SPATS2L, GRN, TMEM229B, HLA-A, N4BP1, H2AC6, IFIT3, CAPN2, GBP4, LY6E, FXYD6, TRANK1, CXCL10, NCOA7,
CXCL8, CMPK2, PSMB8, FTH1, SQSTM1, TAP2, PATL1, DTX3L, ATP10A, GBP2, KLF10, HLA-DPA1, KLF6, XAF1, HLA-F, IRF7, PIK3AP1, RNF213, KLHDC7B, CYLD, BTN3A2, BTN3A3, IFI30, IFI35, CD74,
IFITM1, RAB13, CTSZ, SETX, SNTB1, HLA-DRA, JUNB, IL2RG, H1-0, PLEKHO1, ISG15, TRIM26, IFI16, LAPTM5, RP11-467L13.5, BST2, OAS3, ZNFX1, NT5C3A, FAM117A, ETS2, CD68, POU2F2, BHLHE40, UBA7

Down-regulated or lower (250):
ABCA2, ACACA, ACAP3, ACO1, ACTG1, ADGRA3, AHCY, AHSA2P, AIF1L, AKR1B1, AKR7A2, ARHGAP33, ATG16L2, ATP13A2, ATP2A3, ATP5F1A, ATP5PB, AZU1, BAHCC1, BDH1, BRI3BP, C1QTNF4, C21orf58, CAD, CARS2,
CAT, CBX5, CCDC14, CDCA7L, CDK10, CEP78, CERK, CHTF18, CIT, COL5A1, CORO7, CPSF1, CPXM1, CSDE1, CSF3R, CTSG, D2HGDH, DDX11, DERL3, DHFR, DLG1, DNM1, DPY19L3, DYNC2I2, EEF1A1,
EEF1A1P5, EEF1B2, EEF1G, EEF2, EIF3F, EIF3L, EIF4B, ENOSF1, FAM157A, FAM168B, FBRSL1, GATD1, GIGYF1, GINS4, GOLGA6L4, GOLGA8A, GOLGA8B, GOLGA8N, GPAA1, GSTP1, H2AZ2, H3-3A, HADH, HADHA, HBB,
HNRNPA0, HNRNPA1, IGLL1, IMPDH2, IPO5, IQGAP3, ISYNA1, ITGA2B, ITM2A, KIAA1549, LDHB, LENG8, LRRC45, LRRC75A, LTA4H, MACROD1, MACROH2A1, MAGED1, MAPKAP1, MARCKSL1, MATK, MEGF6, MIF, MKI67, MLC1,
MPO, MRC2, MSH5, MSH5-SAPCD1, MT-ATP6, MT-CO1, MT-CO2, MT-CO3, MT-CYB, MT-ND1, MT-ND2, MT-ND3, MT-ND4, MT-ND4L, MT-ND5, MT-ND6, MTA1, MTATP6P1, MTCL2, MTND2P28, MTND4P12, MTRNR2L1, MTRNR2L10, MTRNR2L11, MTRNR2L12,
MTRNR2L4, MTRNR2L6, MTRNR2L8, MTURN, MUM1, MYCN, MYO15B, MZF1, MZT2A, NAP1L1, NBEAL2, NBPF8, NCAPD2, NECTIN1, NNT, NPDC1, NRGN, NRXN2, NSUN5P1, NT5DC2, NUDT3, NUP210, OBSCN, OGT, PABPC1,
PABPC4, PASK, PHB2, PIDD1, PLCB2, PLEKHM1P1, POLE, POLR2J3, PRAM1, PRDX2, PRKAR2A, PRKCSH, PRKDC, PRPF8, PRR11, PRTN3, QARS, RAB44, RAB4A, RACK1, RASGRP2, RFLNB, RP11-192H23.4, RP11-561C5.4, RPL10,
RPL10A, RPL13A, RPL15, RPL17, RPL21, RPL23, RPL3, RPL4, RPL5, RPL6, RPL7, RPL7A, RPL7P1, RPL9, RPLP0, RPS16, RPS17, RPS2, RPS20, RPS23, RPS27A, RPS3, RPS3A, RPS4X, RPS5,
RPS6, RPS7, RPS8, RPSA, RRM1, SELENON, SHMT2, SLC17A9, SLC25A1, SLC25A29, SLC25A3, SLC25A5, SLC25A6, SLC35E2B, SLC37A4, SOX4, SPN, SPPL2B, SREBF1, SRRM2, STAG3L3, STMN1, STMN3, SUGP2, SUMF2,
TAF15, TAF1C, TAFAZZIN, TBC1D1, TFDP2, TFR2, TMC8, TMEM106C, TONSL, TOP2B, TSPAN32, TSPOAP1, TTC3, TUBGCP6, TXNDC5, UBE4B, UGGT1, UNC119B, USP22, VPS51, WASH5P, WDR90, YBX1, ZNF276, ZNF37BP

Study: GSE131387
